SERPINE1
Homo sapiens, Harmonizome dataset LINCS L1000 CMAP CRISPR Knockout Consensus Signatures

serpin peptidase inhibitor, clade E (nexin, plasminogen activator inhibitor type 1), member 1. This gene encodes a member of the serine proteinase inhibitor (serpin) superfamily. This member is the principal inhibitor of tissue plasminogen activator (tPA) and urokinase (uPA), and hence is an inhibitor of fibrinolysis. Defects in this gene are the cause of plasminogen activator inhibitor-1 deficiency (PAI-1 deficiency), and high concentrations of the gene product are associated with thrombophilia. Alternatively spliced transcript variants encoding different isoforms have been found for this gene. [provided by RefSeq, Sep 2009] (NCBI Entrez Gene Database, 5054)

Link: https://ncbi.nlm.nih.gov/gene/5054
Set type: gene perturbation
Association: gene-gene associations by differential expression of gene A following perturbation of gene B
Measurement: gene expression by L1000 assay

Increased expression (250):
RPS4Y1, PAK1, XPO7, EIF1AY, SORL1, PUF60, LRP4, KDM5D, FOXG1, MBOAT7, SELL, QPCT, TYRP1, DIRAS3, GNAS, ATP6V1D, KCNJ15, ZNF274, ANXA3, MAGED1, MYBPC1, ATP8A1, LRIG1, CAPG, SFTPA2,
COPS7A, DDX3Y, GSTA4, ARG1, PRAME, FBP1, SORD, SFTPB, CAPN3, IFI44L, CSGALNACT1, RRAGA, TREM1, HBB, BCL2A1, PRKCA, LTA4H, SLC2A1, NFATC3, TTC3, BANK1, ANOS1, PITX3, PRPF4, ABCC4,
SLC4A1, KRT1, PIP5K1B, ZDHHC6, PRMT1, DNMT3A, LGALS3BP, GPM6A, FABP7, NSG1, GLDC, ACP6, SLC2A4RG, IMPDH2, UBE2S, LBH, HAL, CDH3, VCAM1, HACD1, ENO2, GLG1, TARBP1, ALG8, ETFB,
PNMA2, AKR1B10, CXCL5, MSX1, PTCH1, BEX3, ADGRE1, PLP1, CYP4F3, TMCC2, NKX2-1, PKM, PMEL, MLANA, SNCA, CLNS1A, TNIK, TAL1, PRKCQ, DENND2B, BIN1, AOC1, ALG13, ERAP2, DMTN,
NFKB1, SMOX, CAPNS1, MAL, ECI2, ALAS2, VPREB1, NRN1, LAMC2, ATP1A1, GSTP1, GPD1L, SMARCA1, MMP8, FKBP10, HOPX, HERC5, JADE2, CREB3L1, AP2M1, NES, LY86, GSAP, LIG1, ABCG2,
CTSE, TOMM20, CEACAM8, TRIM68, TSPAN8, TYR, JADE1, KCNJ16, DCT, BCHE, TRIP6, RNASET2, NT5DC2, IGBP1, USP9Y, HPCAL1, TNC, IMPA2, SLC47A1, PHC1, GALNT12, PRR5L, CCL20, AQP1, ACSL6,
LAMC1, SERPINE2, EPB42, TEAD4, ACP3, MICAL2, SCD5, CADPS2, SLC7A1, IGSF1, TNNC1, RPS6KA1, MAGED2, S100A12, GPC3, ITPKB, MPPED2, TNFSF10, PGGHG, WDR1, TNFRSF10B, CXCL8, GOT2, SEPTIN9, SCGB1A1,
SPARC, ALOX5AP, OAS2, SLC2A5, ERMAP, HPGD, NAV2, SLC25A37, USP7, MBOAT2, CDH1, CLIC3, UBL3, SLC15A2, HLA-A, ADGRE5, KRT2, KCNN2, HLA-B, FAM30A, PMP2, RELB, ASAP1, ERBB2, HNRNPUL1,
RPS6KC1, VSNL1, CHMP2A, SULT1C2, GPI, IGFBP4, CXCL3, TKTL1, G6PD, NPC2, FABP1, AHSP, ACTMAP, CLIP2, GATD3, PPME1, CCNB1IP1, TFEB, AQP4, PFKP, AGA, FGFR3, ZFP36L1, NUCB1, ALDH6A1,
EYA2, KDM3A, GYS1, CEP15, COL8A1, CACNA1D, TFPT, LAT2, PRKD1, CDC42EP3, FOSL2, CXCR2, BTN3A2, GYPA, GREB1, GPC4, SHCBP1, LGR5, CDH2, CAPZB, SF3B3, LMO3, GPM6B, NELL1, ZNF266

Decreased expression (248):
METRN, DCN, CFD, WDR7, SNAI2, SERPINB2, MAP7, CLU, ADIRF, RRS1, CHAC1, CSTA, PRKAR2B, CLEC2B, PERP, COL15A1, ARHGAP29, FABP4, AKAP12, FST, THBS1, PMP22, ALDH1A3, GLUL, LUM,
XIC, SFRP4, ANXA1, LYZ, AZGP1, CFB, TMEM70, TOB1, VPS4B, CD14, ADH1B, RND3, KRT23, KRT19, SLC38A1, GREM1, SLC38A2, TAGLN, ID1, CD163, SQLE, PDGFRA, HMGCS1, SERPING1, JCHAIN,
TPSAB1, PPP1R3C, TPPP3, RAPGEF5, PLA2G2A, CD36, EIF5A, GRK5, EMP1, RCAN2, PLAAT3, GNG11, TBC1D9, SCGB2A1, OSR2, TXNL1, CLEC3B, S100A8, TYMP, CILP, FBLN1, CFH, SLC5A6, AREG, GAS1,
G0S2, TMPRSS4, CRIP1, EFEMP1, ASPN, PDCD4, TAF9, SOX9, CCNA2, FCGR2B, RNASE1, SLC30A1, C1QB, SCGB1D2, AKAP8, ANGPTL2, AEBP1, TMEM176B, TCEAL9, COL14A1, MBD2, SLC31A2, TM9SF3, TPD52L1, RIN2,
DCLK1, THBS2, PLIN1, SERPINF1, ECM2, PLEKHM1, ADIPOQ, MEIS2, ADM, FILIP1L, CRABP2, CD52, ZEB1, AMOTL2, TRAM1, DICER1, CCL19, DUSP5, TMEM45A, MFAP5, CMAHP, AHR, ZNF652, SDC2, DDX3X,
AP3S1, GPRC5A, PDE10A, ARNT2, COMP, RARRES1, CCNG2, LY96, DOCK4, CPE, DUSP1, PITX1, EVI2A, HLA-DQA1, GCHFR, PLCXD1, SCARB2, NDFIP1, VPS13C, RECK, GPX4, ZCCHC2, PLA2G4A, SST, CALD1,
PTS, POLR2D, EEF1E1, CNN3, CLDN7, COL3A1, ABHD3, CASP2, MOB4, NDUFA6, PLTP, MXRA5, HSPA6, FGL2, SLC38A6, NFATC1, HMGN3, PIP, BIK, LPAR1, S100A14, PLN, C1QA, MYO1B, TMEM47,
ELOC, RABGGTB, ZFPM2, MRPL13, FRZB, ROBO1, KDSR, PTPN13, SECTM1, C1R, ZDHHC11, FNDC3A, FN1, CEL, REG1A, GNE, KLF10, NARS1, SORBS2, RAB9A, TBC1D8, APOD, LHFPL2, NPEPL1, PFDN4,
MNAT1, ALDH1A1, TUBA1A, MMD, PCSK6, ZNF423, PDLIM3, GNA15, STK39, VTCN1, TSPAN12, TMEM165, SMC1A, ECHDC3, RNF138, TYROBP, EIF2S3, F13A1, OSBPL1A, GEM, SULF1, PDGFRL, LSM5, COL6A2, GRK2,
TMED5, HSD17B2, H2AC8, SNRPG, SCAF11, PLEKHF2, MRPS30, CHRDL1, FDX1, NID2, FAM13B, PUDP, CXCL12, MMP3, SPINK1, HIRA, SYNE3, CTSK, DYNLL1, GMFG, EHF, DSP, SGK1
